Organism: Homo sapiens
Source: Harmonizome dataset Tahoe Therapeutics Tahoe 100M Perturbation Atlas
Set type: drug perturbation
Association: gene-drug perturbation associations by differential expression of gene following drug perturbation
Measurement: gene expression by RNA-seq

Increased expression (100):
- PM20D1 (peptidase M20 domain containing 1)
- GDA (guanine deaminase)
- CDH11 (cadherin 11)
- TRIO (trio Rho guanine nucleotide exchange factor)
- GAPDH (glyceraldehyde-3-phosphate dehydrogenase)
- TXNRD1 (thioredoxin reductase 1)
- PDE10A (phosphodiesterase 10A)
- NAMPT (nicotinamide phosphoribosyltransferase)
- MYOF (myoferlin)
- GRAMD1B (GRAM domain containing 1B)
- EEF2 (eukaryotic translation elongation factor 2)
- COL8A1 (collagen type VIII alpha 1 chain)
- PDLIM5 (PDZ and LIM domain 5)
- FTH1 (ferritin heavy chain 1)
- DYNC1H1 (dynein cytoplasmic 1 heavy chain 1)
- CXCL8 (C-X-C motif chemokine ligand 8)
- KYNU (kynureninase)
- HSPD1 (heat shock protein family D (Hsp60) member 1)
- HSP90AA1 (heat shock protein 90 alpha family class A member 1)
- BASP1 (brain abundant membrane attached signal protein 1)
- LOC112694756 (uncharaterized LOC112694756)
- SPTBN1 (spectrin beta, non-erythrocytic 1)
- FTL (ferritin light chain)
- ZEB2 (zinc finger E-box binding homeobox 2)
- ASPH (aspartate beta-hydroxylase)
- ELL2 (elongation factor for RNA polymerase II 2)
- SPOCK1 (SPARC (osteonectin), cwcv and kazal like domains proteoglycan 1)
- FLNB (filamin B)
- SPAG9 (sperm associated antigen 9)
- HSP90AB1 (heat shock protein 90 alpha family class B member 1)
- PRRC2C (proline rich coiled-coil 2C)
- EIF4A1 (eukaryotic translation initiation factor 4A1)
- CYP1B1 (cytochrome P450 family 1 subfamily B member 1)
- TBXT (T-box transcription factor T)
- TBC1D8 (TBC1 domain family member 8)
- TGFBR1 (transforming growth factor beta receptor 1)
- CRIM1 (cysteine rich transmembrane BMP regulator 1)
- SLC39A8 (solute carrier family 39 member 8)
- NPAS2 (neuronal PAS domain protein 2)
- NEK7 (NIMA related kinase 7)
- PABPC1 (poly(A) binding protein cytoplasmic 1)
- EPB41L3 (erythrocyte membrane protein band 4.1 like 3)
- CTIF (cap binding complex dependent translation initiation factor)
- PKM (pyruvate kinase M1/2)
- SH3KBP1 (SH3 domain containing kinase binding protein 1)
- SRGAP1 (SLIT-ROBO Rho GTPase activating protein 1)
- CENPF (centromere protein F)
- COL5A2 (collagen type V alpha 2 chain)
- TGFBI (transforming growth factor beta induced)
- TMSB10 (thymosin beta 10)
- RBM39 (RNA binding motif protein 39)
- HNRNPA2B1 (heterogeneous nuclear ribonucleoprotein A2/B1)
- LDHA (lactate dehydrogenase A)
- PCBP2 (poly(rC) binding protein 2)
- GPRC5A (G protein-coupled receptor class C group 5 member A)
- ESYT2 (extended synaptotagmin 2)
- SLC7A2 (solute carrier family 7 member 2)
- RTN4 (reticulon 4)
- LAMA1 (laminin subunit alpha 1)
- YBX3 (Y-box binding protein 3)
- RPLP1 (ribosomal protein lateral stalk subunit P1)
- CD109 (CD109 molecule)
- EZR (ezrin)
- COL4A5 (collagen type IV alpha 5 chain)
- MCL1 (MCL1 apoptosis regulator, BCL2 family member)
- PGK1 (phosphoglycerate kinase 1)
- TOP2A (DNA topoisomerase II alpha)
- SAMD4A (sterile alpha motif domain containing 4A)
- MKI67 (marker of proliferation Ki-67)
- LAMC1 (laminin subunit gamma 1)
- NAP1L1 (nucleosome assembly protein 1 like 1)
- NUCKS1 (nuclear casein kinase and cyclin dependent kinase substrate 1)
- FLNA (filamin A)
- RPS4X (ribosomal protein S4 X-linked)
- LIMCH1 (LIM and calponin homology domains 1)
- HSPA8 (heat shock protein family A (Hsp70) member 8)
- TAF1D (TATA-box binding protein associated factor, RNA polymerase I subunit D)
- CTSC (cathepsin C)
- LAMA5 (laminin subunit alpha 5)
- LUC7L3 (LUC7 like 3 pre-mRNA splicing factor)
- POTEF (POTE ankyrin domain family member F)
- NCOR2 (nuclear receptor corepressor 2)
- RASSF8 (Ras association domain family member 8)
- NR4A1 (nuclear receptor subfamily 4 group A member 1)
- DGKD (diacylglycerol kinase delta)
- DNER (delta/notch like EGF repeat containing)
- HNRNPU (heterogeneous nuclear ribonucleoprotein U)
- WDFY2 (WD repeat and FYVE domain containing 2)
- RPL4 (ribosomal protein L4)
- TNFAIP3 (TNF alpha induced protein 3)
- PHF20 (PHD finger protein 20)
- EEF1A1 (eukaryotic translation elongation factor 1 alpha 1)
- TNPO1 (transportin 1)
- MYO10 (myosin X)
- AGTPBP1 (ATP/GTP binding carboxypeptidase 1)
- PUM2 (pumilio RNA binding family member 2)
- DOCK4 (dedicator of cytokinesis 4)
- PSME4 (proteasome activator subunit 4)
- WDR43 (WD repeat domain 43)
- PPFIBP1 (PPFIB scaffold protein 1)

Decreased expression (100):
CD55, HSP90B1, FN1, CDH13, PDE3A, PLCB1, VIM, ADAMTS6, PSD3, TPT1, PDE4D, NCKAP5, LSAMP, AUTS2, WARS1, RPL35A, DPP10, PRELID2, ESM1, AGAP1, CTNND2, CANX, TENM3, MDM2, PTMA,
RPS24, HLA-B, PDIA3, SOX6, SEMA3A, PCDH15, ITGA2, RPL7A, KCNMA1, IMMP2L, RABGEF1, RPS25, DHRSX, FNIP1, SEMA3D, ZBTB20, GBE1, DENND1A, AGR2, STC1, RANBP17, TTC28, GOLGB1, NBEAL1, RPL34,
EXT1, CHL1, SOD2, SLC16A6, N4BP2L2, RPL36A, NALF1, UNC5D, CD44, PCDH9, CREM, P4HB, PTPRM, RAD51B, GLRX, CTSL, SEC31A, SQSTM1, KIAA0825, CALR, PDIA4, TMX4, DDX60, MAML3, RPS13,
PRKCA, DNAH11, RAI14, TMEM165, NHS, ASCC3, FSTL4, PLEKHA5, IFI16, GFPT1, HMGA2, RBMS3, C9orf153, RORA, TTC3, ADGRB3, PGM3, KCNE4, TAS2R14, TMSB4X, ASH1L, KAT6B, CUX1, MTHFD1L, KDM7A

Set: Allantoin_NCI-H460
Allantoin perturbation in NCI-H460 cell line (Tahoe Therapeutics)
